Gene set: Docetaxel
Species: Homo sapiens
Database: Enrichr library LINCS L1000 Chem Pert Consensus Sigs
Set type: genes differentially expressed after treatment with a drug or compound
Resource: https://maayanlab.cloud/sigcom-lincs/#/Download

Up-regulated or higher (238):
ACTC1, ACTN1, ACTN4, AGPAT5, ALCAM, ALDH1A3, ALOX5AP, AMZ2, ANPEP, ANXA1, ANXA3, APOD, ARHGDIA, ARHGEF3, ARL4A, ASAP2, ATG3, ATG5, ATP5PD, AURKA, AXL, BCAT1, BEX1, BIRC5, BUB1,
CA2, CAB39, CAV1, CAV2, CCDC86, CCNA2, CCNB1, CCNB2, CCNC, CD14, CD53, CD69, CDA, CDC123, CDC20, CDKN1A, CDKN3, CLIC1, COCH, COL4A5, COTL1, COX4I1, COX6B1, CRYAB, CSGALNACT1,
CTSZ, CX3CR1, CXCL1, CXCL3, CXCL8, DDX10, DDX39A, DEFB1, DEPDC1, DIRAS3, DKK1, DLC1, DLGAP5, DLK1, EBNA1BP2, EIF5, EMC8, EMP3, EPB41L4B, EPHA2, EPS8L2, EREG, ETF1, F3, FAM171A1,
FCGBP, FGF13, FLNA, FNBP1, FOSL1, FSCN1, FXYD5, GABRP, GAL, GJA1, GLIPR1, GPM6A, GPM6B, GPR171, GPRC5B, GRB2, HIGD1A, HMGCS2, HMOX2, HOMER1, HTRA1, ITGA6, ITGB4, JCHAIN, JMJD6,
JPT1, KIF14, KIF20A, KIF5B, KLF4, KLK10, KLK11, KLK7, KPNA2, KPNA4, KRT14, KRT15, KRT17, KRT5, KRT81, LEFTY1, LMO4, LOXL2, LRRC59, LRRC8D, MAP3K5, MAP4K4, MARCKS, MCTP1, MFAP3L,
MMP9, MOCS2, MPHOSPH6, MS4A3, MSRA, MT1E, MT1F, MT1G, MT1H, MT1HL1, MT1X, MT2A, MTUS1, MYO5A, MYOF, NDUFAF4, NFKB1, NMU, NOP16, NT5E, NXF3, OLFM4, P3H2, PADI2, PARP8,
PDE4B, PFKP, PHLDA1, PI3, PLA2G2A, PLK1, PLK2, PNO1, PODXL, POLR3E, POLR3G, PPP3CA, PRKACB, PRMT1, PRMT5, PSMD12, PSMD9, PSRC1, PTBP2, PTTG1IP, PTX3, QRSL1, RAB5C, RARRES1, REEP5,
RELB, RGS10, RNASE6, RNASET2, RPL26L1, RPL36AL, RPP38, RPP40, RPS27L, RRS1, RTCA, RUBCNL, S100A10, S100A12, S100A2, SATB2, SDC2, SEC62, SENP6, SERPINA1, SERPINA3, SERPINA5, SERPINB2, SFRP1, SH2B3,
SLC2A5, SLC39A8, SLPI, SMAD3, SNAPC1, SOX9, SP110, SPATS2L, SPINK4, STAP1, STAR, STOM, SYNCRIP, TCL1A, TENT5A, TFAP2C, TFF1, TIMP1, TLR4, TMEM158, TNFRSF12A, TPBG, TPM1, TPM4, TRIM14,
TSPYL5, TUBA4A, TUBB6, U2AF1, UBE2S, UTP14A, VAMP8, WIF1, WSB2, WWC1, ZIC1, ZNF165, ZYX

Down-regulated or lower (248):
ACADVL, AKR1B10, AKR1C1, AKR1C2, AKR1C3, AKR7A2, AKR7A3, ALDH2, ALDH3A1, APLP2, ASF1B, ASPH, ASPN, ATAD2, ATP1B1, ATP9A, AURKB, BAHCC1, BGN, BNIP3, C1R, C1S, C4BPA, CADM1, CALCA,
CAMK2N1, CASP2, CBX5, CCNE2, CCNF, CD99, CDC45, CDCA4, CDK1, CDK2, CDK5RAP3, CDT1, CENPU, CES1, CFH, CHEK2, CNNM3, COL3A1, COMT, CRIP1, CRYL1, CYB5A, DACT1, DCN, DDIT4,
DDX11, DEPP1, DHFR, DNAJB1, DNAJB9, DTL, DUSP11, EAPP, ECHDC2, ECM2, EEF1B2, EEF1D, EIF1AY, EIF3L, ENO2, ERGIC3, FADS1, FANCG, FANCI, FBLN1, FBXO3, FBXW12, FEN1, FGG, FIS1,
FMO2, FMO3, FOXJ3, FRY, FZD10, GADD45B, GINS1, GINS2, GPC3, GREM1, GSTA4, GSTT1, GUCY1A1, GUSB, HADH, HBB, HBP1, HELLS, HILPDA, HLA-DPB1, HMGB2, HNRNPA1, HNRNPH2, HOXA5, HSPA1A,
HSPA6, IDH1, IDH2, IGF2BP2, IGFBP5, INHBA, INPP5A, INSIG1, INSIG2, ITGA8, KDELR3, KDM5D, KLHDC2, KRT19, L1CAM, LAMP5, LBH, LGR5, LPCAT1, LRRC41, LUM, LYZ, MACROD1, MAGED1, MARCKSL1,
MCM2, MCM3, MCM4, MCM5, MCM6, MCM7, MDK, MELK, MFAP5, MLLT11, MN1, MOAP1, MPZL2, MRPS2, MSH6, MSMO1, MTHFD2, MTMR11, MXRA5, MYH10, MYO1D, NCAPD3, NEDD9, NID2, NISCH,
NOP53, NOTCH2NLA, NR4A1, NREP, NUP210, NUSAP1, P4HA1, P4HA2, PANK3, PCLAF, PCNA, PCSK5, PDE4DIP, PDGFRL, PDZRN3, PGD, PGM1, PHGDH, PHKA2, PI4KA, PLCXD1, PLTP, PMM1, POLD3, PPP1R3C,
PRDX2, PRIM1, PRKDC, PSAP, PTP4A3, QPCT, RAD51AP1, RAD9A, RANBP1, RFC4, RFC5, RHOBTB1, RNMT, RORA, RPS4Y1, RRM1, RRM2, RUFY3, SCD, SCGB1A1, SELENOP, SETBP1, SFI1, SFTPA2, SHMT2,
SKP2, SLBP, SLC16A4, SLC25A1, SLC25A6, SLC37A4, SLIT2, SPINK1, SPON2, SSPN, SST, TBX3, TCIM, TENM4, THAP7, THBS2, THOC5, TMED10, TMEM106C, TMEM45A, TMEM97, TMPO, TOMM70, TOP2A, TOPBP1,
TPPP3, TRAF5, TRIB1, TST, TTC3, TUG1, TXNDC9, TYMS, UBE2A, UBE2C, UBQLN2, UBR7, UCP2, UNG, VCAM1, VLDLR, VPS72, WEE1, WSB1, ZBED1, ZBTB35, ZSCAN18, ZWINT
